TMEM43
Homo sapiens, Harmonizome dataset CM4AI KOLF21J CRISPRi Gene Perturbation Atlas

transmembrane protein 43. This gene belongs to the TMEM43 family. Defects in this gene are the cause of familial arrhythmogenic right ventricular dysplasia type 5 (ARVD5), also known as arrhythmogenic right ventricular cardiomyopathy type 5 (ARVC5). Arrhythmogenic right ventricular dysplasia is an inherited disorder, often involving both ventricles, and is characterized by ventricular tachycardia, heart failure, sudden cardiac death, and fibrofatty replacement of cardiomyocytes. This gene contains a response element for PPAR gamma (an adipogenic transcription factor), which may explain the fibrofatty replacement of the myocardium, a characteristic pathological finding in ARVC. [provided by RefSeq, Oct 2008] (NCBI Entrez Gene Database, 79188)

Set type: gene perturbation
Association: gene-gene perturbation associations by differential expression of gene A following perturbation of gene B
Measurement: gene expression by RNA-seq

Increased expression (240):
B4GALNT1, ACTL8, TAS2R13, PRH2, VTCN1, ACKR1, EMP1, TRPM2, COL22A1, OR8D4, TEX12, MOV10L1, FAM131C, CCER2, GPR22, GGN, VMO1, DCAF12L2, AJM1, CD27, SLX1B, F11, HES2, NWD1, CD163,
ADH1A, SPAM1, ASB12, PCDHB1, LRG1, SLC35G5, AKR1C2, UCP3, TM4SF20, PGAM4, GJA10, NDST4, BSX, LRRC63, C2orf78, AIPL1, DBH, RAMP3, CCDC87, HRG, SPINT4, NEUROD2, AVP, PCDHB7, PTGER1,
TDRD1, TMEM72, SPP2, CELA1, HIPK4, PNOC, OR5V1, NLRP6, DPEP2NB, ZG16, HTRA4, CEACAM8, IQCF1, HR, LY6K, LOC124909439, UGT2B7, ABCA8, TRPC7, CLDN16, CIMAP1B, FYB2, RTL5, MAB21L4, GPRASP3,
PCNX4, SFTPA1, ZNF70, ST6GALNAC2, SYT15, MS4A3, DYNAP, VIT, ARL5C, RAET1E, KLHL34, HLX, CRTC2, SELPLG, CARD16, AKR7L, TNFRSF19, CLEC3A, LTF, IL16, UTS2, PIWIL1, CREB3L3, MIA, PGC,
C1orf162, TMEM235, IGFL3, POPDC2, LRRC24, IL40, ALOXE3, ODF1, TRIM55, SLC11A1, TPSB2, IL13, F2RL3, HOXD3, DPRX, C18orf63, TCEA3, SMYD1, FCN1, TMIGD2, POU3F2, TEX19, HELT, P2RX1, NPY2R,
CEND1, PCDHAC1, SERPINB2, ERVV-1, LGALS12, CYP2D6, SLC38A8, KRIT1, DLX3, PLA2G12B, AGAP2, CLEC9A, PHOSPHO1, ZFP92, KLK15, PSORS1C1, SLITRK1, KCNK18, PPEF2, TMPRSS15, FGF10, TAS2R43, IFNK, PATE1, PRAP1,
RERGL, TRPM5, FGF11, ITGAD, CCDC166, THEM5, IL33, ROM1, PSMA8, SYCP2, C11orf68, SH3PXD2A, FOXK1, ALX4, VWF, ARFGEF3, CCDC93, NAA10, EIF3CL, NADK2, COPS7B, AP3M1, COQ7, SLC60A2, PDXDC1,
CDCA2, ZNF572, SMARCAD1, HMBS, SLC19A2, FRMPD4, BCL2L11, REXO5, TECPR2, MAST2, WDR31, TMEM91, CCDC82, PSPN, G3BP1, SLC2A13, RIMS1, CYC1, FBXO7, ZBTB39, PCDHGA9, LRRC8C-DT, KCNIP3, ALKBH5, AMD1,
CCDC102A, TTC36, RAPGEF6, RAB29, MORN3, SLC8A2, HAO2, CORO6, PLAUR, MYBPHL, AZIN2, MEI1, SLC52A1, CKM, CARMIL3, DCDC2B, RAD9B, ADAMTS3, NETO1, GRAMD1A, TSLIG2, DGAT1, SACK1F, PRIMA1, PTPRT,
TEX9, FAN1, FAM43B, ATP2A1, CDC50A, KCTD16, ZNF592, PDE4D, GRIN2B, CREB3, NUTM2G, H2BC26, SOX8, AFF4, IRF4

Decreased expression (114):
- ARRDC2 (arrestin domain containing 2)
- ADGRG3 (adhesion G protein-coupled receptor G3)
- BTBD19 (BTB domain containing 19)
- SPATA32 (spermatogenesis associated 32)
- ADRA2B (adrenoceptor alpha 2B)
- SERTAD4 (SERTA domain containing 4)
- GOLGA6L4 (golgin A6 family like 4)
- TEX101 (testis expressed 101)
- RSPH10B2 (radial spoke head 10 homolog B2)
- LOC124902436 (talanin)
- ARHGAP20 (Rho GTPase activating protein 20)
- EXTL1 (exostosin like glycosyltransferase 1)
- ZNF98 (zinc finger protein 98)
- USH1G (USH1 protein network component sans)
- TCF21 (transcription factor 21)
- OR52A5 (olfactory receptor family 52 subfamily A member 5)
- ZFP57 (ZFP57 zinc finger protein)
- SLC23A3 (solute carrier family 23 member 3)
- PRSS54 (serine protease 54)
- RRH (retinal pigment epithelium-derived rhodopsin homolog)
- MINDY4B (MINDY family member 4B)
- MB (myoglobin)
- RNASEL (ribonuclease L)
- MYZAP (myocardial zonula adherens protein)
- OR51M1 (olfactory receptor family 51 subfamily M member 1)
- ADH6 (alcohol dehydrogenase 6 (class V))
- GDF6 (growth differentiation factor 6)
- NLRP1 (NLR family pyrin domain containing 1)
- NAT16 (N-acetyltransferase 16 (putative))
- LRRC74B (leucine rich repeat containing 74B)
- SLCO2B1 (solute carrier organic anion transporter family member 2B1)
- NLRP10 (NLR family pyrin domain containing 10)
- THSD1 (thrombospondin type 1 domain containing 1)
- NME5 (NME/NM23 family member 5)
- MID2 (midline 2)
- GNPDA1 (glucosamine-6-phosphate deaminase 1)
- ACY1 (aminoacylase 1)
- COL28A1 (collagen type XXVIII alpha 1 chain)
- UBE4A (ubiquitination factor E4A)
- RUNX1 (RUNX family transcription factor 1)
- MEX3D (mex-3 RNA binding family member D)
- TRIML2 (tripartite motif family like 2)
- MGAT3 (beta-1,4-mannosyl-glycoprotein 4-beta-N-acetylglucosaminyltransferase)
- GALR1 (galanin receptor 1)
- TARBP1 (tRNA guanosine 2 -O-methyltransferase TARBP1)
- RCBTB1 (RCC1 and BTB domain containing protein 1)
- ATP23 (ATP23 metallopeptidase and ATP synthase assembly factor homolog)
- EIF2B1 (eukaryotic translation initiation factor 2B subunit alpha)
- EBNA1BP2 (EBNA1 binding protein 2)
- DOCK1 (dedicator of cytokinesis 1)
- SSX2IP (SSX family member 2 interacting protein)
- TMEM230 (transmembrane protein 230)
- CCDC50 (coiled-coil domain containing 50)
- GEMIN8 (gem nuclear organelle associated protein 8)
- CLDN10 (claudin 10)
- CAPN12 (calpain 12)
- TSPAN5 (tetraspanin 5)
- LTC4S (leukotriene C4 synthase)
- DPF3 (double PHD fingers 3)
- PLA2G4B (phospholipase A2 group IVB)
- PTAFR (platelet activating factor receptor)
- SETD6 (SET domain containing 6, protein lysine methyltransferase)
- SEMG1 (semenogelin 1)
- TOP2A (DNA topoisomerase II alpha)
- MRPL53 (mitochondrial ribosomal protein L53)
- KHSRP (KH-type splicing regulatory protein)
- GRM4 (glutamate metabotropic receptor 4)
- ANXA9 (annexin A9)
- RNF112 (ring finger protein 112)
- RPS9 (ribosomal protein S9)
- RPS4X (ribosomal protein S4 X-linked)
- POLDIP2 (DNA polymerase delta interacting protein 2)
- MME (membrane metalloendopeptidase)
- COQ8A (coenzyme Q8A)
- GM2A (ganglioside GM2 activator)
- RRAGD (Ras related GTP binding D)
- KCNE5 (potassium voltage-gated channel subfamily E regulatory subunit 5)
- BTN2A1 (butyrophilin subfamily 2 member A1)
- HS6ST3 (heparan sulfate 6-O-sulfotransferase 3)
- MRPL48 (mitochondrial ribosomal protein L48)
- C7orf25 (chromosome 7 open reading frame 25)
- PPME1 (protein phosphatase methylesterase 1)
- GPER1 (G protein-coupled estrogen receptor 1)
- MMAA (metabolism of cobalamin associated A)
- SVEP1 (sushi, von Willebrand factor type A, EGF and pentraxin domain containing 1)
- SPEF2 (sperm flagellar and cilia associated 2)
- KLHDC10 (kelch domain containing 10)
- CHRNA7 (cholinergic receptor nicotinic alpha 7 subunit)
- SNTG1 (syntrophin gamma 1)
- KIF3C (kinesin family member 3C)
- PBLD (phenazine biosynthesis like protein domain containing)
- PEX13 (peroxisomal biogenesis factor 13)
- EIF5AL1 (eukaryotic translation initiation factor 5A like 1)
- KAT6B (lysine acetyltransferase 6B)
- CDC34 (cell division cycle 34, ubiquitin conjugating enzyme)
- TAF13 (TATA-box binding protein associated factor 13)
- CYFIP2 (cytoplasmic FMR1 interacting protein 2)
- DUSP22 (dual specificity phosphatase 22)
- BUD23 (BUD23 rRNA methyltransferase and ribosome maturation factor)
- TCEANC (transcription elongation factor A N-terminal and central domain containing)
- TSPAN18 (tetraspanin 18)
- ONECUT2 (one cut homeobox 2)
- RPS14 (ribosomal protein S14)
- HSPD1 (heat shock protein family D (Hsp60) member 1)
- ERCC4 (ERCC excision repair 4, endonuclease catalytic subunit)
- QPCTL (glutaminyl-peptide cyclotransferase like)
- RNPEP (arginyl aminopeptidase)
- RASSF9 (Ras association domain family member 9)
- SH3KBP1 (SH3 domain containing kinase binding protein 1)
- BACE2 (beta-secretase 2)
- NASP (nuclear autoantigenic sperm protein)
- ENOPH1 (enolase-phosphatase 1)
- ADAMTSL1 (ADAMTS like 1)
- COX5B (cytochrome c oxidase subunit 5B)
